Organism: Homo sapiens
Source: CM4AI KOLF21J CRISPRi Gene Perturbation Atlas, Harmonizome

Up-regulated genes (202):
DEFB124, CROT, STING1, PLA2G12B, LHX9, CRACD, C11orf91, AMHR2, BSND, ZNF257, CIAO2A, FGL1, KLK11, SFTPB, MYL7, PRSS55, NEUROD4, NSFL1C, CH25H, KY, ZPLD1, ST18, DEDD2, APOC4, BCAS3,
PRG4, SURF1, CRHBP, ATP6V0B, CEACAM20, SLC13A3, TCN2, HTR4, IFNK, CAPN8, ETV3L, DNAH3, BPIFB1, DCAF4L1, RTL9, SDF2L1, H3C1, SCRT1, ARMH2, CFAP73, LRRD1, PRM1, BTBD19, OR13G1, INSC,
CCDC198, HCRTR1, FAM135B, SUN3, INKA2, RPE65, TMPRSS11F, AKR1C8, CALB1, NKX2-5, NIT1, CIMIP5, ARMC7, MIEF1, SYTL4, OCSTAMP, AKR7L, CST1, LOC124903233, TPPP3, CIMIP2A, IMPG1, TRIM40, ZHX2, FBXO47,
CMTM5, ADH1A, KCNA7, SLC25A12, SIRPB2, APOH, DNAH8, RNF151, CD300LF, SLITRK1, CIART, TC2N, FBLN2, CCDC117, CD99, SCNN1B, TBC1D28, C8orf48, HK3, BIRC3, KCNA1, CCL27, OR1M1, GJD2, SERPIND1,
SFXN2, FFAR4, SYTL5, WASHC4, PTGER4, ISLR2, PAPPA2, PRR35, OR2B6, KLHL6, CNTF, SLC6A13, C17orf107, NR1I2, TGM5, DOK2, HRCT1, GADL1, STYXL2, FIGLA, PILRA, NLRP3, EPGN, KLRK1, SCN10A,
NBEA, SMPX, DMP1, ACTL7A, CEP15, SMYD1, ZNG1A, CHRNA1, SLC17A3, PCDHGA2, GSTA2, LCN9, SLC22A10, KL, ASB9, AQP7B, MDC1, OR56B2, MTNR1B, FCAR, C2CD4B, LARP6, FABP1, CFH, C9,
PCDHGB1, FRG2C, GSTT2, ACOT12, RBM39, HSPB9, ARL14EPL, MYF6, SLC26A1, PVRIG, SMN1, H3-5, LOC102724877, ZFYVE16, SDC4, ZNF648, PLCZ1, KDM5A, ERFL, PHGR1, VSIR, CLDN9, MMP10, HOXD9, ZNF544,
ARMS2, SKIDA1, HEXD, GIMAP8, DRC5, FOLR3, PTK7, THTPA, RAB26, METTL22, NEU4, SLC25A31, CTXND2, FGFBP1, CPLANE2, DMBX1, PTCHD4, H2BC26, PRDM9, GRAPL, BIN2, OR6J1, MAGEB17, GSC, GDF9,
TGM3, PAX3

Silenced gene: SNX33
